CPC004 VCAP 6H-cyclosporine-10.0
Homo sapiens, Enrichr library LINCS L1000 Chem Pert

Set type: genes differentially expressed after treatment with a drug or compound
Resource: https://clue.io/

Up-regulated or higher (100):
XBP1 CD40 GNB5 ADAM10 STX1A MAIP1 BATF EP400 PRKAG2 RFPL2 C1orf56 CNTN1 ADH5 RRP8 COPS7A CDK2 ARL2BP RBM15B DLEC1 DNAH9 BAP1 RPL18 BCAT2 RFX1 CDHR1
AK2 CCHCR1 TAX1BP1 FSCN1 CEP83 ACP2 CIB2 ABL1 IFNA2 PLXNA1 DNAJB1 STXBP2 CCL25 H2AC11 ATP11B ASRGL1 APOC4 ENSA GUF1 FUS EPN2 DNAJC9 PPARG SIKE1 CZIB
CPA4 C6orf62 C5 APOL5 JUN IL6ST NOTCH1 ARID5A FZD1 ACP1 ARHGAP28 CROCC IGFBP1 SOX11 ACSF2 CYP2J2 ETF1 GADD45A SPPL2B SLC27A3 POLE2 GRID2 MNAT1 NAXD CHRDL1
COQ8B ECD CACYBP MVB12B TIAM1 ASGR2 OSER1 DSG2 FBXO9 EZH1 CHRNA9 NALF2 CIZ1 SLC30A10 TPM1 CASP6 WDR26 POLD4 CA12 CLTA ATP2A3 ARHGAP35 CASP10 CBFA2T2 AMACR

Down-regulated or lower (15):
ACSBG1, CACNA1I, CDK10, CSGALNACT2, CYP1A2, ECEL1, FKBP4, FZD7, HLA-DRA, IL27RA, ITGB2, LY75, NUDT7, SATB1, WASHC3
